Gene set: bleomycin DB00290 mouse GSE2640 sample 2851
Species: Mus musculus
Database: Enrichr library Drug Perturbations from GEO
Study: GSE2640
Set type: genes differentially expressed after treatment with a drug or compound
Resource: http://www.ncbi.nlm.nih.gov/geo/

Up-regulated or higher (329):
Rbm3 Col6a1 Rnh1 C3ar1 Atp6v0c Crip1 Phlda3 Ctsd Ly86 Tmsb10 Gm10221 Fcgr3 C1qa Cdkn1a Serpina3g Eif5a AF251705 Sparc Pnp Serping1 Saa3 Mt2 F13a1 Col6a2 Ccng1
Mrc1 Ywhaz Rpl11 Mcam Anxa3 Prdx1 Lgals1 Ackr3 F2r Mmp14 Psme1 Ssr3 Hint1 Serpine2 Ndufa13 Serpina3n Rab5if Ch25h Lgals9 Ccn2 Mpeg1 Prr13 Cstb Mmp12 Ifi30
Arpc5 Cxcl17 Ctsc Lgals3 Efhd2 Prelid1 Selplg Lgals3bp Gm12481 Lrg1 Rps27l D17H6S56E-5 Cxcl16 Slc25a3 Pkm P4hb Esd Mmp2 Tmem176a Ifitm2 Clec7a Col1a1 Lamp1 Timp1 Rnf149
Timm23 Tmem37 Ifit1 Oasl2 Calr Scgb3a1 Ptpn1 Cox5b Akr1a1 Dusp6 Elob Serpinb6a Msrb1 Tcp1 Ccn1 Actn1 Cyrib Plin2 Mcfd2 Cox8a Cox6a1 Ppic Oas1a Mif Rpl17-ps10
H2-T23 S100a6 Xbp1 Col1a2 Itgb2 Sparcl1 Gpx3 Rpl10a Icam1 Ifi205 Sdcbp Shisa5 Clu Rps26 Ly6c1 Rpl35 Bax Ndufa11 Ccl9 Fau Adgre1 Cd74 Thbs1 Gm12508 Morf4l2
Olfml3 Abhd4 Grn S100a8 Loxl1 Efemp2 Krt8 Arpc3 Tnc Cystm1 C2 Psap Rpl8 Col5a2 Tuba1b LOC100503055 Calu Osmr Ms4a6b C1qc Ndufs2 Vwf Prdx5 Serpinh1 S100a4
Ifit3 Syngr2 Lpl Litaf Tgfbi Rpsa Npc2 Rack1 Apoe Actr3 Ms4a7 Laptm5 Clec4n Arhgdib Fn1 Clic1 Arhgdia Fcer1g Lcn2 H2ac23 Ap2s1 Cxcl12 Col6a3 Cnih1 Plac8
Gm8225 Ndufa8 Snrpe Capza1 S100a9 Vim Gns Mt1 Fxyd5 Ctsz Lgmn Irf7 H2bc13 H2-K1 Pgd Reg3g Psmd8 Serpine1 Colgalt1 Vdac2 C4b Emp1 Bgn Ftl1 Mgp
Tnfrsf12a Socs3 Crlf2 Itm2a Ctsh Hexb LOC100504949 Tspan4 Gm10709 Cfl1 Gm16374 Adam9 Gas6 Ninj1 Atp5mj Pcna Hspa8 Ap2m1 Fkbp5 Basp1 Atox1 Pdpn Hspa5 Ucp2 Tpm4
Sh3bgrl3 Fbn1 Gnb2 Ctss Sat1 Eef1g Cox5a Ccl6 Tapbp Psmb7 Eln Pfn1 Cyba Itgax Gpx1 Lilrb4a Cndp2 Lox Ltbp2 Atp6ap2 Aprt Pld3 Glmp LOC630855 Cd53
Gpnmb Cd84 Hexa Eif4h Rplp2 Krt7 Asah1 Napsa Mfge8 Ecm1 Csf1r Gapdh Clptm1l Nrcam Slfn2 Arpc4 C1qb Cd52 Col3a1 Ctsa Arg1 Ifi27l2a Sgk1 Dnpep Rps2
Psmd2 Spp1 Col4a1 Hmgn2-ps1 Ctsb Ldha Tmem176b Rpl28 Eif3b Slc39a1 C3 Col4a2 Lcp1 Mrfap1 Polr2l Fbln5 Nme2 Lrp1 Cd68 Cmpk1 Tnfrsf1a Pgk1 Cald1 Capg Ccl8
Flna Cox6b1 Fstl1 H2-Eb1 Man2b1 Tubb5 Anxa1 Wdr1 Cltc Alox5ap Fcgr2b Akr1b8 Emp3 Plxnb2 H2az1 Gpi1 Csnk2b Capza2 S100a11 Susd6 Cox4i1 Ctsl Tyrobp Eno1b Ctps1
Picalm Ltf Retnla Ptprc

Down-regulated or lower (271):
Kat6a, Cpne3, Rpl31-ps12, Cyp2b10, Cdh5, Rpl38, Aplnr, Wfdc2, Hpgd, Cat, Cldn18, Npnt, Pgrmc1, Alas2, Gm12191, Srsf5, Cd93, Ager, Dpep1, Csde1, Cyp2a5, Tppp3, Fxyd1, Fgf1, Ear12,
Atp8a1, Ces1d, Macf1, Vegfa, Elapor1, Fkbp8, Krt4, Cav1, Pon1, Eng, Ctdsp1, Hmgb1, Aldh1a1, Adipor2, Tspan13, Hba-a2, Gstm1, Ctdspl, Rps28, Enpep, Pltp, Hbb-b1, Rplp1, Bnip3l, Itm2b,
Aqp1, Bex2, Cd36, Fmo1, Tmsb4x, Eef1a1, Anp32a, Jund, Pmp22, Smad6, Ppia, BC028528, Kdr, Rps29, Ear2, Nherf2, Arhgef12, Clstn1, Bmp6, Pdia3, Chmp5, Cyth3, Tpt1, Mknk2, Actb,
GM19558, Fasn, Chi3l1, Alcam, Mat2a, Rps3a1, Tie1, Spint2, Tm4sf1, Gstm2, Pakap, Ptms, Cfd, Dcn, Rab5c, Txnip, Rps5, Tmem100, Gsn, Slc7a10, Ltbp4, Igfbp5, Thbd, Hc, Calcrl,
Ldhb, Fmo2, Neat1, Aplp2, Scgb1a1, Pttg1, Chchd10, Dock9, Cyp2s1, Limch1, Cnn2, Higd1c, Tns2, Plekhb1, Cd24a, Scgb3a2, H2-Q7, Ero1a, Tjp1, Grem2, Ppid, Sftpc, Ca4, Aox3, Igkv6-23,
Ptprf, Appl2, Cd9, Cavin2, Myl12b, Tsc22d1, Por, 1200015M12Rik, Myl7, Nr4a1, Gucy1b1, Mgst1, Clk1, Epas1, Rpl23a, Pecam1, Shank3, Ca3, Tmt1a, Atp5pf, Fam174b, Tnni3, Calm2, Cxcl15, Ywhab,
Exosc7, Itpkb, Hopx, Crip2, Cited2, Snrnp27, Cav2, BC094435, Fus, Lyz2, Gm13430, Spop, Lyz1, Gm5526, Oaz2, Dynll2, Fmo3, Ramp2, Clec14a, Fhl1, Ddx3x, Tcf21, Csrp1, Rnase4, Emp2,
Impdh1, Inmt, Cbr2, Tmbim6, Dram1, Stard10, LOC100503721, Aldh1a7, Malat1, Igfbp6, Myh14, Mapk3, Sptbn1, Dusp1, Gm4076, Mbnl1, Ptma, Egfl7, Sod1, Sftpd, Vdac3, Selenop, Arpc2, Paip2, Myo1b,
Tspan7, Ankrd33b, Rpl26, Gstt1, Tmem50b, Sumo2, Plpp3, Eif4a2, Icam2, Adgre5, H2-Q6, Rnf167, Klf2, Bpifa1, Actc1, Fgfr2, Tmcc2, Tek, Septin4, Cyp4b1, Adipoq, Pcolce2, AY036118, Cmtm8, Foxa1,
Ctla2a, Cyp2f2, Ppp1r14c, Ehd4, Xist, Methig1, Ppbp, Pabpn1, Rabac1, Plagl1, Cyb5a, H3f3b, Elovl5, Tns1, Ptprb, Selenbp1, Rpl39, Ogn, Reck, Acvrl1, Tent5c, Cldn5, Aox1, Hsd11b1, Cadm1,
Slc34a2, Mid1ip1, Rpl10, Rps27rt, Tmem205, Sftpb, Gimap4, Irx3, Rps6-ps4, Laptm4a, Sftpa1, Tprg1l, Hsp90aa1, Ndst1, Atp2a2, AU021092, Aldh2, Rps15a, Cdo1, Prdx6, Lpcat1
